Prestwick-967-4250
Homo sapiens, Harmonizome dataset CMAP Signatures of Differentially Expressed Genes for Small Molecules

Set type: small molecule perturbation
Association: gene-small molecule associations by differential expression of gene following small molecule perturbation
Measurement: gene expression by microarray

Increased expression (100):
APOH ASTN2 ATP2B4 ATP8A2 B3GNT4 BCL2 BORCS6 C1S CCDC181 CD79A CDC14A CNTN1 CNTNAP2 CRAT CSF2RA CTSS CXCL5 DEPP1 DNAI7 DPF1 DTNA EDA EFR3B EGFR ENC1
ENG ESRRG EZR FAS FASLG FCN1 FLJ11710 FRS2 FZD10 GNAO1 GPR161 GSPT1 GSTCD GUCA1B H1-4 H4C3 HAP1 HEG1 HNRNPH1 HTR1E ICA1 IFT38 IGHM IKZF5 IL12B
ITPR2 MAN1A2 MINDY1 MMP3 MYH14 N4BP2L2-IT2 NECTIN1 NF1 NME5 NNMT NOS1 NUDT7 OTOR PART1 PATZ1 PGLYRP1 PHLPP2 PMS2P3 PNMA8A POU5F1P3 PPARD PTK2B PTPRN2 PTPRR RBFOX1
RGS5 RHO RNF32 RPL23AP53 RPS14 RPS3A RUNX3 SGCD SLAMF7 SPPL2B SPTB SSTR5 ST7L TAPBPL TMEFF1 TNFRSF13B TNFSF9 VWA5A WDR4 WDR62 ZIM2 ZKSCAN8 ZMAT5 ZNF225 ZNF695

Decreased expression (94):
- MGP (matrix Gla protein)
- GRM4 (glutamate metabotropic receptor 4)
- CSF1R (colony stimulating factor 1 receptor)
- CDHR2 (cadherin related family member 2)
- SLC35C1 (solute carrier family 35 member C1)
- EYA3 (EYA transcriptional coactivator and phosphatase 3)
- SLC9A2 (solute carrier family 9 member A2)
- IL36RN (interleukin 36 receptor antagonist)
- GNL3LP1 (G protein nucleolar 3 like pseudogene 1)
- CYP7B1 (cytochrome P450 family 7 subfamily B member 1)
- ALOX12 (arachidonate 12-lipoxygenase, 12S type)
- DRC8 (dynein regulatory complex subunit 8)
- PRPH (peripherin)
- MMP13 (matrix metallopeptidase 13)
- ABCC2 (ATP binding cassette subfamily C member 2)
- SSBP3 (single stranded DNA binding protein 3)
- KLF13 (KLF transcription factor 13)
- CNNM1 (cyclin and CBS domain divalent metal cation transport mediator 1)
- STAG3 (STAG3 cohesin complex component)
- H3C7 (H3 clustered histone 7)
- CASP5 (caspase 5)
- PAIP2B (poly(A) binding protein interacting protein 2B)
- MYL9 (myosin light chain 9)
- POLL (DNA polymerase lambda)
- FKBP5 (FKBP prolyl isomerase 5)
- MID1IP1 (MID1 interacting protein 1)
- RSPH14 (radial spoke head 14 homolog)
- LY6G6C (lymphocyte antigen 6 family member G6C)
- MTA2 (metastasis associated 1 family member 2)
- MTSS2 (MTSS I-BAR domain containing 2)
- GABRP (gamma-aminobutyric acid type A receptor subunit pi)
- ADAM2 (ADAM metallopeptidase domain 2)
- FRS3 (fibroblast growth factor receptor substrate 3)
- USP20 (ubiquitin specific peptidase 20)
- LATS1 (large tumor suppressor kinase 1)
- NTSR1 (neurotensin receptor 1)
- LIME1 (Lck interacting transmembrane adaptor 1)
- CD68 (CD68 molecule)
- OSBP2 (oxysterol binding protein 2)
- TNS2 (tensin 2)
- OR10H1 (olfactory receptor family 10 subfamily H member 1)
- LPAR4 (lysophosphatidic acid receptor 4)
- LLPH (LLP homolog, long-term synaptic facilitation factor)
- ZNF358 (zinc finger protein 358)
- SLC5A2 (solute carrier family 5 member 2)
- SLC16A6 (solute carrier family 16 member 6)
- MBL1P (mannose binding lectin 1, pseudogene)
- KRT34 (keratin 34)
- ADGRB2 (adhesion G protein-coupled receptor B2)
- PIGZ (phosphatidylinositol glycan anchor biosynthesis class Z (Gwada blood group))
- FLT4 (fms related receptor tyrosine kinase 4)
- PLBD1 (phospholipase B domain containing 1)
- SPTBN2 (spectrin beta, non-erythrocytic 2)
- WNT1 (Wnt family member 1)
- GPR75 (G protein-coupled receptor 75)
- TSNAXIP1 (translin associated factor X interacting protein 1)
- REM1 (RRAD and GEM like GTPase 1)
- H2BC15 (H2B clustered histone 15)
- TLN1 (talin 1)
- CCL2 (C-C motif chemokine ligand 2)
- SULT1B1 (sulfotransferase family 1B member 1)
- APOC4 (apolipoprotein C4)
- CNOT3 (CCR4-NOT transcription complex subunit 3)
- LENEP (lens epithelial protein)
- KCNN1 (potassium calcium-activated channel subfamily N member 1)
- TRMT9B (tRNA methyltransferase 9B (putative))
- H2AC15 (H2A clustered histone 15)
- PRM2 (protamine 2)
- SIX3 (SIX homeobox 3)
- RGCC (regulator of cell cycle)
- ARMCX2 (armadillo repeat containing X-linked 2)
- STIM1 (stromal interaction molecule 1)
- RAPGEFL1 (Rap guanine nucleotide exchange factor like 1)
- PRB3 (proline rich protein BstNI subfamily 3)
- MICAL1 (microtubule associated monooxygenase, calponin and LIM domain containing 1)
- NXPE3 (neurexophilin and PC-esterase domain family member 3)
- COMP (cartilage oligomeric matrix protein)
- TIGD6 (tigger transposable element derived 6)
- MFGE8 (milk fat globule EGF and factor V/VIII domain containing)
- CACNA2D2 (calcium voltage-gated channel auxiliary subunit alpha2delta 2)
- OR2F1 (olfactory receptor family 2 subfamily F member 1)
- PITPNM1 (phosphatidylinositol transfer protein membrane associated 1)
- LINC00260 (long independently transcribed non-coding RNA 260)
- SMR3A (submaxillary gland androgen regulated protein 3A)
- PRKG2 (protein kinase cGMP-dependent 2)
- HPR (haptoglobin-related protein)
- ODF2 (outer dense fiber of sperm tails 2)
- C22orf46P (chromosome 22 open reading frame 46, pseudogene)
- LOC100287590
- RNF122 (ring finger protein 122)
- STRN (striatin)
- FRMPD1 (FERM and PDZ domain containing 1)
- TASL (TLR adaptor interacting with endolysosomal SLC15A4)
- DGCR5 (DiGeorge syndrome critical region gene 5)
